# Benproperine

Organism: Homo sapiens
Source: Enrichr library LINCS L1000 Chem Pert Consensus Sigs
Set type: genes differentially expressed after treatment with a drug or compound
Resource: https://maayanlab.cloud/sigcom-lincs/#/Download

Up-regulated or higher (245):
ABCC4, ABHD6, ACE2, ACOT13, ACOX2, ACTC1, ADAMTS1, ADH5, AHNAK2, AKR1C1, AKR1C2, AKR1C3, ALDH3A2, AMACR, ANKRD10, ASPH, ATP2B4, ATP6V1D, AUTS2, B4GALT5, BBOX1, BCL2A1, BET1, BEX1, BIN1,
BTBD2, C2CD5, C3, C7, CALML3, CAPN3, CCDC86, CCL19, CCNG1, CDC45, CDH2, CES1, CETN2, CFB, CLIC3, CLIC5, CLNS1A, CLU, COL9A3, COMT, COPS2, CRYAB, CSRP2, CST1, CTSV,
CXCL13, CYP51A1, DBI, DES, DHCR24, DHCR7, DIO2, DLK1, DNMT3B, DSP, ELP1, ENO2, FAM162A, FBN2, FGF9, FLOT1, GABRE, GALNT12, GATA6, GEM, GNAS, GNG10, GOLGA8A, GPNMB, GPRC5A,
GPRC5B, GRIA2, GTF2IRD1, HACD1, HDDC2, HDGFL3, HILPDA, HMG20B, HMGCS1, HOPX, HS3ST3A1, HSPB7, ICE1, ID4, IDI1, IFITM1, IL1RN, INSIG1, IPO7, ITGAM, KANK1, KCNJ15, KDM6A, KLHL23, KLHL41,
KLK11, KLK5, KRT15, KRT6A, LCN2, LDHB, LDLR, LDOC1, LGALS2, LGALS3BP, LIF, LOXL1, LRIG1, LSS, LTF, LYRM4, MAGEA6, MAP7, MATN2, MBOAT7, ME1, MED15, MEIS1, MET, MICAL3,
MKNK1, MPG, MREG, MSMO1, MSRB2, MTMR1, MYL5, NAB1, NAMPT, NMB, NPM1, NPTX1, NRIP1, NRN1, NSDHL, NT5DC2, NTS, NUPR1, NYNRIN, OXTR, PAM, PBX1, PCLAF, PCP4, PDZK1IP1,
PECR, PFN2, PITX1, PKM, PLAGL1, PLEKHB1, PLOD2, PLS1, POLR1D, POLR2I, PPL, PRAME, PRKCQ, PRUNE2, PTK2, PTP4A3, PUDP, QPRT, RAD23B, RBM34, RBPMS, REEP1, REEP5, RHCG, RNF167,
S100A7, S100A8, S100A9, SCD, SCEL, SCG5, SCML1, SCNN1A, SEC11A, SELENOP, SERPINA1, SERPINE2, SFRP1, SFTPA2, SFTPB, SFTPC, SLC12A8, SLC1A3, SLPI, SMC1A, SMPX, SMYD3, SPRR1A, SPRR1B, SPRR2B,
SPRR3, SRD5A1, ST3GAL1, STAR, STC2, TACSTD2, TARBP1, TBC1D4, TBC1D9B, TCTA, TFF3, TGM1, TGM2, TIMM9, TJP2, TLE2, TLK2, TLN1, TM4SF1, TMOD1, TMPRSS11E, TNFRSF10B, TNFRSF11B, TNNT1, TPSAB1,
TRIM16, TRIM32, TRIP6, TSKU, TTN, UBE3C, UQCR11, UQCRC2, USP6NL, VEGFA, VLDLR, VSNL1, WBP2, WFDC2, WNT5A, WT1, XBP1, YPEL5, ZBED2, ZC3H12A

Down-regulated or lower (247):
RARRES2, CPE, PROM1, CYCS, SMAD1, TSPYL5, PIP4K2C, NAAA, ANGPTL2, CHST15, EVI2A, CBR3, TM4SF4, ATXN7L3B, CDC20, NRP1, NID1, MT2A, RPS4Y1, SERPINB9, SLC20A1, MT1HL1, ARHGDIB, TAGLN, HSPD1,
HMGB2, MT1H, PBX3, HNMT, NOSIP, ALAS1, MCTP1, TNFRSF17, EXT1, ZFP36L2, APLP2, ID3, FRZB, HPRT1, AHNAK, CCL11, RFC2, DOCK4, HSD17B11, MCOLN1, CPT1A, LAP3, REG3A, GATM, UGT2B28,
DKK1, CD1E, DDX3Y, SDC2, ARCN1, SAP30, ENOPH1, DDX60, FKBP1B, MPC1, KRT19, WIPI2, RPS6KA2, CLEC11A, CD93, GIMAP6, THBD, F2R, AKAP12, CXCL6, NUAK1, ARNT2, PDE10A, INSR, HTATIP2,
PPP1R3C, LY75, GLUD2, AKAP8, RAB8A, ILKAP, PSMD13, PPP3CA, MX1, NLRP2, CRABP1, CD40, MXRA8, TMPO, ERBIN, CD38, PRKACB, PPP2R3C, IRAK3, SDC1, RHOC, COL10A1, THBS1, TMBIM6, CDO1,
SLF2, BRD4, STT3A, USP9Y, ADGRF5, SNAI2, PELI1, GUSB, TDO2, PTGER4, RNF103, IFNGR1, HSPA2, MYO1B, SSR3, PER2, TPD52, EIF4A1, HOXC6, GALC, MAOA, LGALS1, ANKRD49, FKBP5, AGPAT5,
PAPSS1, VAMP8, ANXA1, JOSD1, CAV1, PRPF4, ISG15, ALB, CYP1B1, ROBO1, TCP1, G0S2, PCDH9, COL9A2, MCAM, CRK, NUDT4, PDCD4, SLC39A8, NLGN4X, CIRBP, EFHD1, IARS2, GC, LRRC41,
ERAP1, UBR7, CPB2, CITED2, YTHDF1, IFNGR2, HCLS1, LBP, UGT2B17, BMP2, ICAM2, THEMIS2, CIAPIN1, IL1R1, FGFR2, PDE4B, VWF, FAM171A1, ATP2A3, MT1E, FCGBP, ATP6V0B, AOX1, UGT2B15, IL27RA,
PLAC8, ADA2, TOB1, CXCL5, RHOB, GNB1, MT1M, DCXR, ALCAM, PSMB10, BGN, ASPN, KDM5D, CA2, CYP2E1, PTPRN2, SKAP2, BLNK, ANKRD1, SERPING1, CYBA, EIF5A, BSCL2, ADGRL4, XPNPEP1,
ADH1C, BID, MYBL1, ALDOB, KMT2A, ADIRF, SNX19, CCN2, PRSS3, MFAP3L, RBM3, CTSZ, CHFR, SLC35F2, AEBP1, IFI6, PON3, CDH11, ID1, CFH, EPB41L4B, EIF1AY, CXCL12, THY1, PLAU,
MTF2, TFPI, CD1B, CAST, SH3BGRL3, NAT1, COL11A1, CD302, EI24, GLIPR1, ALDH1A3, ACKR3, USP22, MT1G, ACTB, RNASET2, HSD17B2, FEZ1, ANPEP, SETD1B, JAG1, TPK1
